Organism: Homo sapiens
Source: Enrichr library LINCS L1000 Chem Pert
Set type: genes differentially expressed after treatment with a drug or compound
Resource: https://clue.io/

Up-regulated or higher (146):
- ADAM22 (ADAM metallopeptidase domain 22)
- ADAM23 (ADAM metallopeptidase domain 23)
- ADCYAP1 (adenylate cyclase activating polypeptide 1)
- ADGRA3 (adhesion G protein-coupled receptor A3)
- ADK (adenosine kinase)
- AHCYL2 (adenosylhomocysteinase like 2)
- ANGPTL2 (angiopoietin like 2)
- ANKRD10 (ankyrin repeat domain 10)
- ANKRD17 (ankyrin repeat domain 17)
- ANO2 (anoctamin 2)
- ANXA4 (annexin A4)
- AP1S1 (adaptor related protein complex 1 subunit sigma 1)
- AP1S2 (adaptor related protein complex 1 subunit sigma 2)
- APOE (apolipoprotein E)
- APOO (apolipoprotein O)
- ARG2 (arginase 2)
- ARHGAP28 (Rho GTPase activating protein 28)
- ARL6IP4 (ARF like GTPase 6 interacting protein 4)
- ARPC4 (actin related protein 2/3 complex subunit 4)
- ATP2B1 (ATPase plasma membrane Ca2+ transporting 1)
- ATP5F1D (ATP synthase F1 subunit delta)
- BAHCC1 (BAH domain and coiled-coil containing 1)
- BCL6 (BCL6 transcription repressor)
- BRCA2 (BRCA2 DNA repair associated)
- BRCC3 (BRCA1/BRCA2-containing complex subunit 3)
- C1QA (complement C1q A chain)
- C1QB (complement C1q B chain)
- CA12 (carbonic anhydrase 12)
- CA4 (carbonic anhydrase 4)
- CALCOCO2 (calcium binding and coiled-coil domain 2)
- CASP10 (caspase 10)
- CCND2 (cyclin D2)
- CD44 (CD44 molecule (IN blood group))
- CD83 (CD83 molecule)
- CD84 (CD84 molecule)
- CD8B (CD8 subunit beta)
- CDX2 (caudal type homeobox 2)
- CELP (carboxyl ester lipase pseudogene)
- CEP104 (centrosomal protein 104)
- CFH (complement factor H)
- CLIP1 (CAP-Gly domain containing linker protein 1)
- CMC2 (C-X9-C motif containing 2)
- CNTNAP2 (contactin associated protein 2)
- COL1A1 (collagen type I alpha 1 chain)
- CPLX2 (complexin 2)
- CRHR1 (corticotropin releasing hormone receptor 1)
- CTBP1 (C-terminal binding protein 1)
- CTNNA2 (catenin alpha 2)
- CTSG (cathepsin G)
- CTTN (cortactin)
- CYP46A1 (cytochrome P450 family 46 subfamily A member 1)
- DCTD (dCMP deaminase)
- DDX28 (DEAD-box helicase 28)
- DIXDC1 (DIX domain containing 1)
- DPM2 (dolichyl-phosphate mannosyltransferase subunit 2, regulatory)
- DTNA (dystrobrevin alpha)
- EED (embryonic ectoderm development)
- EEF1AKMT2 (EEF1A lysine methyltransferase 2)
- EGF (epidermal growth factor)
- EHBP1 (EH domain binding protein 1)
- ELAC2 (elaC ribonuclease Z 2)
- EPS8L1 (EPS8 signaling adaptor L1)
- ERAP1 (endoplasmic reticulum aminopeptidase 1)
- ERBB3 (erb-b2 receptor tyrosine kinase 3)
- ESS2 (ess-2 spliceosome associated protein)
- EVL (Enah/Vasp-like)
- FAM234B (family with sequence similarity 234 member B)
- FGFR2 (fibroblast growth factor receptor 2)
- FRY (FRY microtubule binding protein)
- FXYD3 (FXYD domain containing ion transport regulator 3)
- GFAP (glial fibrillary acidic protein)
- GLUD1 (glutamate dehydrogenase 1)
- H2AX (H2A.X variant histone)
- HAVCR1 (hepatitis A virus cellular receptor 1)
- HDHD5 (haloacid dehalogenase like hydrolase domain containing 5)
- HEATR1 (HEAT repeat containing 1)
- HFE (homeostatic iron regulator)
- HIGD1B (HIG1 hypoxia inducible domain family member 1B)
- HIGD2A (HIG1 hypoxia inducible domain family member 2A)
- HIVEP3 (HIVEP zinc finger 3)
- HNF4G (hepatocyte nuclear factor 4 gamma)
- HNRNPA3 (heterogeneous nuclear ribonucleoprotein A3)
- IL12A (interleukin 12A)
- IL16 (interleukin 16)
- IRS4 (insulin receptor substrate 4)
- ITCH (itchy E3 ubiquitin protein ligase)
- ITGA6 (integrin subunit alpha 6)
- JUN (Jun proto-oncogene, AP-1 transcription factor subunit)
- KAT6A (lysine acetyltransferase 6A)
- KLC2 (kinesin light chain 2)
- KLHL26 (kelch like family member 26)
- L1CAM (L1 cell adhesion molecule)
- LOX (lysyl oxidase)
- LSM14A (LSM14A mRNA processing body assembly factor)
- MAOB (monoamine oxidase B)
- MAP2K5 (mitogen-activated protein kinase kinase 5)
- MARS1 (methionyl-tRNA synthetase 1)
- MBNL1 (muscleblind like splicing regulator 1)
- MCFD2 (multiple coagulation factor deficiency 2, ER cargo receptor complex subunit)
- MPIG6B (megakaryocyte and platelet inhibitory receptor G6b)
- NABP1 (nucleic acid binding protein 1)
- NARS2 (asparaginyl-tRNA synthetase 2, mitochondrial)
- NPAS1 (neuronal PAS domain protein 1)
- NR4A2 (nuclear receptor subfamily 4 group A member 2)
- NRP1 (neuropilin 1)
- NRXN3 (neurexin 3)
- NTRK2 (neurotrophic receptor tyrosine kinase 2)
- NUSAP1 (nucleolar and spindle associated protein 1)
- OR10J1 (olfactory receptor family 10 subfamily J member 1)
- OXSR1 (oxidative stress responsive kinase 1)
- PAIP1 (poly(A) binding protein interacting protein 1)
- PEA15 (proliferation and apoptosis adaptor protein 15)
- PLPBP (pyridoxal phosphate binding protein)
- POU5F1P4 (POU class 5 homeobox 1 pseudogene 4)
- PPIC (peptidylprolyl isomerase C)
- PPP2R3B (protein phosphatase 2 regulatory subunit B''beta)
- PSMA2 (proteasome 20S subunit alpha 2)
- PSMA7 (proteasome 20S subunit alpha 7)
- PTGES (prostaglandin E synthase)
- PTMA (prothymosin alpha)
- PWP1 (PWP1 homolog, endonuclein)
- RAD50 (RAD50 double strand break repair protein)
- RPL13 (ribosomal protein L13)
- RRN3P1 (RRN3 pseudogene 1)
- RTCB (RNA 2',3'-cyclic phosphate and 5'-OH ligase)
- SEC23A (SEC23 homolog A, COPII component)
- SERPINA6 (serpin family A member 6)
- SERPINB2 (serpin family B member 2)
- SGF29 (SAGA complex associated factor 29)
- SORBS1 (sorbin and SH3 domain containing 1)
- SULT1E1 (sulfotransferase family 1E member 1)
- SYK (spleen associated tyrosine kinase)
- TACR1 (tachykinin receptor 1)
- TBC1D1 (TBC1 domain family member 1)
- TFPI (tissue factor pathway inhibitor)
- TRAM2 (translocation associated membrane protein 2)
- UBTD1 (ubiquitin domain containing 1)
- UTP14A (UTP14A small subunit processome component)
- VWA7 (von Willebrand factor A domain containing 7)
- WASHC3 (WASH complex subunit 3)
- ZNF107 (zinc finger protein 107)
- ZNF16 (zinc finger protein 16)
- ZNF174 (zinc finger protein 174)
- ZNF492 (zinc finger protein 492)
- ZNF821 (zinc finger protein 821)
- ZNF83 (zinc finger protein 83)

Down-regulated or lower (248):
ABCC3, ABHD6, ACAT1, ACKR1, ACOX3, ADAM19, ADAM20, ADGRB3, ADH5, ADO, AICDA, AJAP1, AKT1, AKT3, ALDH3B1, ALG6, ALMS1, ALPK3, ANAPC5, ANK1, AP1M2, AP3D1, APBA3, APBB2, ARHGAP11A,
ARHGAP22, ARHGAP33, ARPP19, ART3, ATP6V1D, ATP7A, BACE2, BAX, BCLAF1, BLNK, BLOC1S1, BLVRA, BMP8B, BNC2, BOP1, BUB1, C9, CADM4, CALM1, CALM3, CAMK2B, CANT1, CAPN1, CASC3, CASQ2,
CBLL1, CCDC28B, CCDC33, CCDC40, CCHCR1, CCKAR, CCL5, CD1E, CD28, CD4, CD63, CD7, CDK13, CDKL3, CDY1, CEBPD, CENPC, CEP135, CEP97, CHIC2, CHKA, CHST7, CLASP2, CLCN3, CLDN18,
CLEC4M, CLEC5A, CLTB, CLXN, CNTNAP1, COG7, COL2A1, COPB2, COX5A, COX8A, CPSF1, CR2, CRBN, CREB1, CRISP1, CROCCP3, CRY1, CSF2RA, CSNK2A1, CSPG4, CTAG2, CTSH, CYLD, CYP2E1, CYP2W1,
CYP4B1, DAB2, DBP, DCAF16, DCAF6, DCC, DCK, DCP1A, DCPS, DDX3X, DEK, DICER1, DIDO1, DKK3, DLGAP5, DLK2, DNAJC1, DOCK6, DOCK9, DOK4, DRD1, EFNA4, EHMT1, EIF1AX, EIF3M,
ELAVL1, ELF4, EMC8, EML3, EMP1, ENTPD2, EPS15L1, EPS8L1, EVA1B, FADS1, FAIM, FAM135A, FAM174B, FAM193A, FAM222B, FAP, FAS, FASTKD2, FBP2, FGFR2, FIS1, FKBP2, FLAD1, FN1, FOXJ1,
FOXO4, GAB2, GABPB1-IT1, GALR3, GAPDH, GART, GAS2L1, GET1, GFI1, GGA1, GH1, GNB5, GPR65, GREM1, GRIN1, GRN, GZMK, H2BC8, HAND2, HBQ1, HDGFL3, HDLBP, HEBP1, HESX1, HFE,
HLF, HLTF, HNRNPH2, HPCAL1, HSD17B12, HSPA1A, ID4, IDH2, IFT122, IFT74, IHH, IL1A, IL27RA, IL6, JMJD7, KCNJ5, KDELR2, KDSR, KIAA0509, KNL1, LRRC41, LYRM1, MAPKAPK2, MNAT1, MYO10,
MYO15B, NAV2, NOSIP, NOTCH1, NPEPL1, NPY4R, NT5DC2, NTRK2, NUP133, NUS1P3, OXA1L, OXSM, PECR, PLS1, PMM2, PPP1R14B, RAP1GAP, RBM12B, RECK, RERGL, RETREG2, RRP8, RSU1, SKIC2, SKIC8,
SLC75A1, SNCA, SNHG20, SPAG7, ST3GAL5, STIMATE, STMN1, STXBP2, SUGCT, THAP11, TIMCC, TMED10, TMEM258, TNF, TOP2A, TP53BP1, TRIM2, TWF2, UFM1, USP6NL, UTP25, XPNPEP3, ZDHHC6

Gene set: CPC005 HA1E 24H-digitoxigenin-10.0
